BRD-K36363294_I-BET151_HA1E_24_h_0.04_um
Homo sapiens, Harmonizome dataset LINCS L1000 CMAP Signatures of Differentially Expressed Genes for Small Molecules

Set type: small molecule perturbation
Association: gene-small molecule associations by differential expression of gene following small molecule perturbation
Measurement: gene expression by L1000 assay

Increased expression (54):
- CDH1 (cadherin 1)
- CADM1 (cell adhesion molecule 1)
- TUBB2B (tubulin beta 2B class IIb)
- OLFM4 (olfactomedin 4)
- SPINK1 (serine peptidase inhibitor Kazal type 1)
- PEG10 (paternally expressed 10)
- TMT1A (thiol methyltransferase 1A)
- GAREM1 (GRB2 associated regulator of MAPK1 subtype 1)
- RUBCNL (rubicon like autophagy enhancer)
- ZSCAN18 (zinc finger and SCAN domain containing 18)
- HOXA5 (homeobox A5)
- SOCS2 (suppressor of cytokine signaling 2)
- NMU (neuromedin U)
- AKAP13 (A-kinase anchoring protein 13)
- GAGE3
- MUC2 (mucin 2, oligomeric mucus/gel-forming)
- SRPX (sushi repeat containing protein X-linked)
- PFKL (phosphofructokinase, liver type)
- GAS1 (growth arrest specific 1)
- CLCA1 (chloride channel accessory 1)
- MAGEA12 (MAGE family member A12)
- NID1 (nidogen 1)
- PPL (periplakin)
- REG1A (regenerating family member 1 alpha)
- GABRP (gamma-aminobutyric acid type A receptor subunit pi)
- DUOX2 (dual oxidase 2)
- RPS4Y1 (ribosomal protein S4 Y-linked 1)
- DLK1 (delta like non-canonical Notch ligand 1)
- H1-2 (H1.2 linker histone, cluster member)
- FOXG1 (forkhead box G1)
- ADCY2 (adenylate cyclase 2)
- REG3A (regenerating family member 3 alpha)
- MYCL (MYCL proto-oncogene, bHLH transcription factor)
- TM4SF4 (transmembrane 4 L six family member 4)
- CLEC2B (C-type lectin domain family 2 member B)
- VNN1 (vanin 1)
- CPE (carboxypeptidase E)
- CES2 (carboxylesterase 2)
- BTG2 (BTG anti-proliferation factor 2)
- TMSB15A (thymosin beta 15A)
- ATF3 (activating transcription factor 3)
- CHGB (chromogranin B)
- PCSK1N (proprotein convertase subtilisin/kexin type 1 inhibitor)
- KLF5 (KLF transcription factor 5)
- PLS1 (plastin 1)
- PCSK5 (proprotein convertase subtilisin/kexin type 5)
- LGALS4 (galectin 4)
- KLF4 (KLF transcription factor 4)
- PTGER4 (prostaglandin E receptor 4)
- DDX3Y (DEAD-box helicase 3 Y-linked)
- AKR1B10 (aldo-keto reductase family 1 member B10)
- 1060P11.3
- FCGBP (Fc gamma binding protein)
- TM9SF3 (transmembrane 9 superfamily member 3)

Decreased expression (49):
ACAA1, ALCAM, AQP1, AQP3, ARHGDIB, AZGP1, BCAT1, CALB1, CCL19, CCL2, CD59, CD8A, CDH2, CST1, CST7, CXCL12, CYP1B1, DHCR7, EGF, EMP3, HSPB8, IGFBP3, IL7R, KCNE4, KLK6,
KRT17, KRT6A, LIMCH1, LRP2, MAP7, MYD88, NIBAN1, NME1, OXSR1, P2RX5, PIP, PLAAT4, RGS4, RGS5, SLC7A11, SORBS2, TACSTD2, TARP, TBX2, TIMP1, TM4SF1, UCP2, XIST, YTHDF1
